CPC003 PC3 6H-nnc 55-0396 dihydrochloride-10.0
Homo sapiens, Enrichr library LINCS L1000 Chem Pert

Set type: genes differentially expressed after treatment with a drug or compound
Resource: https://clue.io/

Up-regulated or higher (42):
- KRT5 (keratin 5)
- CDHR1 (cadherin related family member 1)
- EIF3M (eukaryotic translation initiation factor 3 subunit M)
- EPOR (erythropoietin receptor)
- PLSCR2 (phospholipid scramblase 2)
- VAV3 (vav guanine nucleotide exchange factor 3)
- ALDH9A1 (aldehyde dehydrogenase 9 family member A1)
- ALDOA (aldolase, fructose-bisphosphate A)
- PHKB (phosphorylase kinase regulatory subunit beta)
- C5 (complement C5)
- DSG2 (desmoglein 2)
- COL1A1 (collagen type I alpha 1 chain)
- CEP76 (centrosomal protein 76)
- AQP1 (aquaporin 1 (Colton blood group))
- ERLIN1 (ER lipid raft associated 1)
- LOXL1 (lysyl oxidase like 1)
- PRAF2 (PRA1 domain family member 2)
- FCAR (Fc alpha receptor)
- LILRB3 (leukocyte immunoglobulin like receptor B3)
- JUN (Jun proto-oncogene, AP-1 transcription factor subunit)
- NAXD (NAD(P)HX dehydratase)
- EHD1 (EH domain containing 1)
- ADH5 (alcohol dehydrogenase 5 (class III), chi polypeptide)
- EMC7 (ER membrane protein complex subunit 7)
- CFH (complement factor H)
- CACYBP (calcyclin binding protein)
- PTK2B (protein tyrosine kinase 2 beta)
- HSD17B11 (hydroxysteroid 17-beta dehydrogenase 11)
- SERPINB3 (serpin family B member 3)
- SLC29A1 (solute carrier family 29 member 1 (Augustine blood group))
- ARHGEF15 (Rho guanine nucleotide exchange factor 15)
- SLC30A10 (solute carrier family 30 member 10)
- CCL25 (C-C motif chemokine ligand 25)
- NOS3 (nitric oxide synthase 3)
- CDH3 (cadherin 3)
- SLC27A3 (solute carrier family 27 member 3)
- NTRK2 (neurotrophic receptor tyrosine kinase 2)
- CD40 (CD40 molecule)
- ZNF329 (zinc finger protein 329)
- SMC1A (structural maintenance of chromosomes 1A)
- NOTCH1 (notch receptor 1)
- CLEC1B (C-type lectin domain family 1 member B)

Down-regulated or lower (18):
ADCK2, ANO10, BBIP1, CAPNS1, CAPRIN1, CBLB, CD7, CDK16, CHD8, CPOX, DICER1, DKFZP434A062, IGSF3, IL1R1, OGDH, PDE4DIP, TSPAN4, YME1L1
